VAX2 KO MOUSE GSE19626 CREEDSID GENE 2370
Mus musculus, Enrichr library TF Perturbations Followed by Expression

Study: GSE19626
Set type: genes differentially expressed after knockdown, knockout, mutation or overexpression of the named gene
Resource: http://www.ncbi.nlm.nih.gov/geo/

Up-regulated or higher (200):
Acot2, Atp11c, Tead2, Tmt1b, COX8BP, Rag1, Col4a4, Fmnl1, Cav3, Fbp2, Ror1, Otub1, Stxbp6, Snd1, Pdzk1, Tspan15, Prx, Nrgn, Tbx15, Nnat, Ass1, Mmp16, Dyrk1a, Cdc27, Tnnt3,
Sdad1, Lsm12, Gja8, Slc29a4, Hypk, Cftr, Slc39a4, Fabp7, Rgs20, Eva1c, Mkrn3, Cfd, Etv5, Chrna1, Actc1, Trib2, Kdm5d, Ucp1, Krtap8-1, Plekhj1, Fbln2, Pvalb, Tm4sf5, Dtd2, Lrrc2,
Asb12, Uty, Thrb, Lats1, Kcna6, Myb, Mpz, Dll1, Casq2, Otor, Gp1ba, Map2, Crabp1, Esco1, Ppp4r3a, Adam7, Misp, Sypl2, Tmem184a, Cd177, Kcne5, Mip, Cyp26a1, Bambi, Igf2bp2,
Elovl2, Col9a2, Mipol1, Brcc3, Cd3e, Lin7c, Akap9, Atp1b4, Pfn1, Fbln7, Map3k8, Fabp3, Myl2, Aff2, Tox, Mtif2, Bid, Actn3, Zfp2, Dusp26, Gpc3, Hoxd4, Adipoq, Rbm26, Lrrtm2,
Zic2, Il12rb1, Ppp4c, Mc5r, Ckmt2, Pmp22, Pax7, Krt2, Cirbp, Lmnb1, HTR5BP, Sinhcaf, Tprkb, Myef2, Cabp7, Nxf2, Cbx7, Sycp3, Max, S100g, Asb7, Elp4, Klhl24, Wnt5b, Efnb2,
Myh8, Adam10, Ckm, Ncmap, Sp3, Cpt1b, Mis18bp1, Pabpc1, Rnf41, Tsc22d3, Prcc, Pdk4, Pipox, Hmgb2, Clec7a, Cenpv, Chrng, Arf5, Lct, Uncx, Myh4, Prdm1, Il24, B3galt5, Slc25a13,
Hnrnpl, Stk32c, Ddx3y, Kdm5a, Fabp4, Rbfox3, Bpnt1, Ascl1, Syt6, Rsl24d1, Tmed2, Mgat4c, Mib1, Cetn1, Adhfe1, Scn7a, Sh3bp2, Prph2, Rnasel, Krt31, Agrp, Npas1, Lcorl, Ecel1, Nsd1,
Aldh1b1, Rbm12, Pik3r1, Lix1, Cilk1, Myoz2, Dlk1, Kcnk10, Usp22, Hoxd8, Clic3, Zik1, Hes6, Myocd, Kbtbd2, Vax2, Dr1, Kpna3, Lsm2, Spa17, Cd36, Figla, Cox7a1, Dll3, Alyref

Down-regulated or lower (313):
Egf, Pnpla3, Ube2t, Kcnip2, Capn9, Parp9, Abca4, Fbn1, Krt8, Sst, Fam169a, Esrp1, Paqr7, Tstd1, Hcar2, Higd1b, Krt15, Scara3, Myo7a, Lgals9, Acot1, Elf5, Apoc1, Asprv1, Cnn1,
Dcn, Znrf4, Abcg5, Crisp1, Muc1, Rnf128, Medag, Plat, Agtr2, Fndc1, Rec8, Plod1, Cnih3, Pon3, Hilpda, Rgs8, Fblim1, Rin2, Nkx3-2, Cnnm1, Prss8, Aadac, Chrnb3, Napsa, Col1a1,
Pkhd1, Fmod, Asns, Cnmd, Tnfsf12, Cldn3, Neto1, Cep250, CLCA3P, Alx3, Kcnj8, Stap2, Aqp4, Stat4, Gpt, Ahsp, Krt19, Slc6a14, Plin2, Penk, Slc35f5, Vwa1, Col5a2, Krt6b, Rpl31,
Dusp8, Sorcs3, Acsbg1, Slc25a37, C3, Cntn6, Ctse, Sult1e1, Thbs2, Bcl6, Fbxo32, Zic3, Sox11, Rps19, Pcdhb9, Hebp1, A2m, Ackr3, Ptgs1, Acox2, Chdh, Cdh8, Eaf2, Slc34a2, Gckr,
Gda, Ms4a7, Epcam, Junb, Tat, Wdr62, Tlcd2, Rassf9, Opn1mw, Kcnn4, Htatip2, Snx30, Pkig, Thy1, Zscan26, Rasl10a, Mia, Chst15, Tnfrsf11b, Hck, Asah2, Oxnad1, Col11a2, Popdc2, Slc39a8,
Tmem87a, Phlda1, Enpep, Krt6a, Gnat1, Cdr2, Psca, Cldn10, St6galnac1, Ube2l6, Cyb5a, Mgst2, Mid1ip1, Drd4, Rcor3, Hhex, Osmr, Krt4, Elovl3, Opn1sw, Gmnn, Lrrc57, Slc5a8, Epyc, Spon1,
Areg, Lrp2, Krt36, Mobp, Iqgap2, Kctd14, Chl1, Xylb, Cldn4, Krtap9-1, Col3a1, Ager, Xist, Tmem100, Sephs1, Plet1, Dnm3, Fshb, Mfap5, Gsta2, Hsd17b13, Pnpt1, Meox1, Cartpt, Gsta3,
Egr1, Fgg, Irx2, Matn4, P2ry14, Mansc1, Kcnb1, Scrg1, Upb1, Ccdc80, Morc4, Pop4, Wdr54, Kera, Cplx4, Irx3, Notum, Ocln, Pi16, Slc24a1, Il1r1, Alas1, Gbp2, Tmem63a, Olig1,
Ctsk, Tmcc3, Asb4, Slc44a3, Slc43a3, Dkk2, Slc14a1, Chst1, Fbxo28, Col5a1, Crybg1, Pcsk2, Irx4, Ehf, Serpina6, Pde6c, Acot7, Gata6, Pnliprp1, Slc38a5, Cadps2, Pparg, Rnf207, Pcp2, Nup210,
Prdm9, Tnmd, Irx1, Lum, Adrb1, Cd34, Emp1, Cldn5, Wnt1, Gng13, Il20, Cracr2b, Plp1, Gsta1, Hsd17b2, Mgmt, Elovl1, Mogat1, Mrgprf, Ptprr, Clec3b, Faah, Pdlim3, Isg20, Kcne2,
Col6a3, Dhrs7, Insl5, Mboat2, Scin, Ltf, Mag, Efhd1, Slc41a2, Ugt1a10, Krt13, Chodl, Elovl5, Slc4a1, Alas2, Eppk1, Parp4, Guca1a, Acsl5, Stk25, Sphk1, Rhod, Degs2, Prmt6, Manba,
Col14a1, Dpt, Clec5a, Cdk5rap1, Fxyd3, Fhit, Postn, Igfbp1, Homer2, Kcnk1, Osr2, Rnf144b, Col1a2, Dgat2, Fos, Cntn4, Nrip2, Acaca, Ighg1, Nfe2l2, Serpinf1, Lpcat3, Adig, Cabp5, Cpz,
Cdc45, Sftpd, H4c2, Cnga1, Fhdc1, G0s2, Edar, Haus6, Ambp, Vwf, Tspan8, Psapl1, Cdc50b
